Organism: Homo sapiens
Source: CM4AI KOLF21J CRISPRi Gene Perturbation Atlas, Harmonizome

Up-regulated genes (217):
HNRNPLL, CSAG2, LOC124904411, KIAA2012, HSPD1, MIP, CES4A, CLEC20A, ZNF286A, AMZ1, ZC2HC1B, ASMTL, SMIM45, SELP, CD3D, ALG12, EIF3CL, TCAF2, H3C13, CLEC2A, IFFO1, ACER1, ANKIB1, LBHD1, PPP1R3G,
SNX32, TPR, C11orf96, APOH, KLHL6, CTAGE9, C8A, CDCP2, SLC5A8, MAB21L1, OR52E5, FAM25A, DNAAF6, SLC28A3, MYO1A, CHRM2, ADAMTSL5, NXF2B, ASCL2, BSPH1, ESCO1, SMIM35, MAGEA2B, PLIN1, ATP6V0A2,
CCNJL, STPG4, PHGR1, KL, EOMES, ID2, MAGEC3, TMC7, TMIE, COL11A2, ASCL3, PTPN3, HLF, PPDPFL, ARMH2, PLEKHF2, MRPL4, TAF1D, GARIN1A, CCDC87, ROPN1L, TGM6, MAP4K2, TMEM229A, ANKK1,
PCDHA2, GSTM5, GSC, SIGLEC7, CBLN3, LAPTM5, LGI1, PRTN3, OR2I1, FNDC8, DEFB114, DMBX1, SPATA22, CD79A, CIB1, SLC25A47, SECTM1, ACSM4, TMEM212, SLC6A4, ZNF556, RSPH4A, RNF148, MIA, CYP26C1,
SLC6A20, GLYATL3, UCN2, PRG4, USP4, KIAA1143, TBXT, MSH2, MTIF2, SLC6A17, G6PC1, IL10RA, ARHGEF9, KRT23, RFTN1, SLC4A1, CX3CL1, UBQLN3, NUDT10, CFHR3, GHRH, PPM1G, ZNF830, TEX48, TAS2R50,
SLITRK1, PCDHB1, RRP1B, KLK12, VSIR, NPIPB8, ESPNL, GC, CROCC2, WNT11, SIRPB2, F8, PAPOLB, PNMA6F, OSR2, IFNGR1, DCAF8L2, ZNF777, SPDYE9, TM4SF1, SLC2A12, IFNE, GAL3ST2, STX11, MAPKAPK2,
APOBEC1, SLC45A2, CEBPE, SEH1L, TPBGL, CAPN8, OTUD6A, C1orf232, ZNF132, BMP3, PRICKLE4, POU4F1, FAM90A26, BTBD19, PEX13, SLC22A16, OSBPL7, AQP6, PAIP2, RBBP8NL, HSPBAP1, LRFN2, DNAH12, TLE6, DBNDD2,
USP15, RGCC, SERPINB3, TMEM54, CSPG5, ARSD, CELF3, PEAR1, UBL4B, PDILT, SLC22A7, CACNA1C, RFPL3, CIMIP2C, RSRC1, MYLK2, AKR7L, MAGEB3, TMEM132E, IL22RA1, FAM90A12, SPOP, MUC13, C11orf87, PDF,
UCP1, RLBP1, C15orf62, HNF4A, GPR55, ASTL, GYG2, SASH3, SLC17A8, RNF207, TGM1, BIN2, GABRB2, DNAAF1, GLI2, MYEOV, MMP12

Silenced gene: LACTB
